Organism: Homo sapiens
Source: Harmonizome dataset LINCS L1000 CMAP Signatures of Differentially Expressed Genes for Small Molecules
Set type: small molecule perturbation
Association: gene-small molecule associations by differential expression of gene following small molecule perturbation
Measurement: gene expression by L1000 assay

Increased expression (14):
DNAJA3 SCGB2A1 MT1M CSRP1 SCGB2A2 ADI1 NFATC3 MMP12 TSPAN4 FABP4 SCGB1D2 TFRC EFEMP1 MT1G

Decreased expression (7):
SFRP1, IGHM, SPATS2L, PLAAT4, 1060P11.3, SNAP25, S100A11

Gene list: BRD-K36363294_I-BET151_A549_24_h_0.04_um
